Organism: Homo sapiens
Source: Enrichr library L1000 Kinase and GPCR Perturbations
Set type: genes differentially expressed after knockdown, knockout, mutation or overexpression of the named gene
Resource: https://clue.io/

Up-regulated or higher (300):
ABHD10, ABITRAM, ACTA2, ADARB2, ADRA2C, AGBL2, AIRE, AKAP4, ALDH6A1, ALDH8A1, ALKBH1, ANKZF1, APH1B, APOA1, APOBR, APOC3, APOE, ARFGAP3, ARHGAP24, ARHGEF7, ARMH3, ASIC3, ATP1B2, B3GALT1, BBOF1,
BMP8A, BMP8B, C22orf31, C2orf42, C3orf36, CAAP1, CABP2, CASS4, CCAR2, CCDC40, CCDC57, CCL22, CCNK, CCR3, CDC42EP1, CDIPT, CDK10, CDK5RAP3, CDKL5, CFAP43, CFAP74, CHMP5, CHRNA4, CHRNG, CHST5,
CLUH, CMKLR2, CNGB1, CNOT4, COL17A1, CPSF1, CRACDL, CREM, CTAGE11P, CUL9, CXCL2, CXCR4, DBP, DCAF1, DCP1A, DDX17, DEF8, DFFB, DIS3, DKFZP434A062, DNAI7, DNAJC6, DNASE1, DOCK1, DPH5,
DTWD1, DTX3, DUX4L8, DYNC2I1, EI24, ENTREP2, EPCIP, EPN2, EPN3, ERICH1, EXTL1, FAM120A, FBXO24, FBXO38, FGF22, FKBP14, FLJ20712, FRMD1, GABRB2, GALNT7, GATA3, GCKR, GDF5, GJA8, GMDS,
GPR12, GPR4, GRK2, GRM3, GRTP1, GTF2A1, GUCY1A2, H1-4, HAP1, HAS2, HES2, HIGD2A, HMGA2, HNRNPA0, HTR4, IFT56, IGLV6-57, IL2, IL9, IVNS1ABP, KAT2A, KATNB1, KCNA10, KCNIP1, KCNJ10,
KCNJ5, KDELR2, KDM5A, KIAA0753, KIT, KLHL35, KNL1, KRT19P2, KRT34, KRT37, LAMA1, LARS2, LATS1, LHFPL2, LOC100507164, LOC399491, LPCAT3, LRIT1, MAFK, MAGEB3, MAML1, MAMLD1, MAN2B2, MAN2C1, MAP1A,
MAPK4, MAPK8IP3, MAPKAPK5-AS1, MAU2, MDM4, MFGE8, MGAT4C, MGAT5, MKRN3, MON2, MRNIP, MS4A2, MTNR1A, MYH14, MYO5A, MYOD1, NAXD, NBR2, NDST1, NDUFV1, NENF, NFKBIE, NOTCH1, NOVA2, NPEPL1,
NPHP1, NPR2, NPY, NPY6RP, NR2F6, NRL, NSUN5P1, NTN1, OPRD1, OR1F2P, OR3A1, OR7C1, OSBP, OTUD7B, OVOL2, PAFAH1B2, PAPOLG, PCDHA2, PCYOX1L, PDIA2, PFKFB4, PGLYRP1, PHLPP1, PLA2R1, PLCB3,
PLCH1, PLEKHG3, PLPPR3, PMP22, PMS2P4, POU2F3, PPP1R2C, PPY2P, PRB4, PRDM8, PRDM9, PRKCD, PROZ, PRY, PSORS1C1, PTPN7, PTPRT, QTMAN, RAB40A, RABGGTA, RBM28, RBMX2, RCVRN, REM1, RFPL3S,
RO60, RPL21, RPL23A, RPL23AP53, RPL41, RPL7A, RPS12, RPS15A, RPS18, RPS4X, RREB1, RRP8, RUSC2, SACK1E, SCNM1, SCRT1, SEMA6A, SETD4, SH3PXD2A, SHCBP1L, SIRT4, SLC19A4P, SLC24A1, SLC35A3, SLC6A11,
SNTG2, SPAG4, SPATA1, SPATA6, SPATA7, SPEF1, SPPL2B, SPTBN5, SPTLC2, SRPX2, SRSF8, SSUH2, TAF13, TARS2, TAS2R14, TAS2R7, TAX1BP1, TBC1D12, THRA, TMEM9B, TNS1, TPSG1, TREM2, TRIM9, TRPM2,
TRPV5, TSSK1B, TTYH1, TUB, TUBB7P, TUBGCP5, UBQLN3, ULK4, UNC50, UNC5C, USH2A, UTP14A, VGLL4, WBP1L, WNK1, ZFHX2, ZNF23, ZNF280B, ZNF41, ZNF446, ZNF696, ZNF79, ZNF839, ZPR1P1, ZSCAN31

Down-regulated or lower (300):
ABCC6, ABHD6, ACADL, ACTL6B, ACTN3, ADAM11, ADPRH, ADRB3, AGFG2, AGL, AGTR1, ALLC, AMACR, ANGPTL3, ANKLE2, ANKRD2, ARHGEF3, ASIP, ATP11A, ATP6V1D, AVIL, AVP, BCR, BIRC5, BLCAP,
BLVRA, BMPR1A, BPHL, BPY2, C1orf174, CACNA1S, CAPN11, CARD10, CASP5, CBR1, CBS, CBX2, CBX5, CC2D2B, CCDC28B, CCNB1, CCNF, CD8B, CDC25A, CDC34, CDC6, CDK4, CDKN2D, CEP85, CLCC1,
CLIC4, CLSTN3, COMMD4, COPS6, COX16, CREB1, CRYZ, CSN2, CSNK1G1, CTPS2, CUL2, CUX2, CWF19L1, CYCS, CYP2C8, CYP2C9, CYP3A43, DCUN1D4, DENR, DHFR, DIABLO, DNM1, DVL3, EGLN2, EHBP1,
EIF4G2, EIF5, ELK4, ELP6, EPHX3, ERBB3, FAM149B1, FANCC, FBXO21, FHL5, FOSL1, FOXE3, FRS3, FSD1, GAMT, GDF15, GFRA3, GMCL1, GMPPB, GNA11, GORASP1, GPR19, GPSM3, GRM1, GSN-AS1,
GSTP1, GTF3C4, GUCY2D, GYS2, GZMB, H2BC6, H3C2, HACD3, HCN2, HDGFL3, HELLS, HIPK3, HNF4A, HOOK2, HRH3, HROB, ICMT, IGF2R, IGHG1, ILF3, ILK, ILRUN, INHBC, IRS4, ITFG1,
KANSL1L, KCNC4, KHDC1L, KHK, KIF20B, KLHL28, KLRD1, KRT32, KYAT1, LARGE1, LDLR, LGALS14, LIMK1, LINC00339, LMOD1, LMTK2, LOC100129648, LPAL2, LPAR2, LY6G5C, MAGEC2, MAPK1, MBNL2, MBOAT7, MCM4,
MEPE, MICU1, MIER2, MITF, MKS1, MLH1, MOBP, MON1B, MOSPD3, MPI, MRPS35, MSRA, MTNR1B, MYH2, MYH6, MYL3, NAGPA, NAV2, NCAPH2, NCR3, NDUFB6, NECAB3, NEFL, NFKB2, NISCH,
NNAT, NOS1, NPAT, NR2F2, NRBP1, NRF1, NRIP1, NTAN1, NUP155, OBSL1, OIP5, OR51E2, OR7E47P, PAK3, PCBP3, PCDHA10, PCDHGB5, PEX1, PGRMC1, PIGP, PKMYT1, PLEKHJ1, PLS1, POLA2, POLQ,
PPP3CB, PPT2, PRKACA, PRUNE1, PSMD7, PTPN12, PTTG3P, PVT1, PWP1, PXN, RAB1B, RABGAP1, RABL6, RAP2B, RBBP9, RBM25, RC3H2, RELB, RFC5, RHBG, RIF1, RMND5B, RNASEH2A, RNF186, RPH3AL,
RPL27, RPS10, RPS27, RPS29, RTCA, SAE1, SARDH, SCARA3, SCN2B, SERPINB6, SF3B2, SHBG, SIK2, SLC1A4, SLC35B1, SLC44A1, SLC5A6, SLC9A3, SLC9A5, SLCO1B1, SMO, SNRNP25, SORT1, SOS1, SPATS2L,
SPTBN2, SQSTM1, SRR, SRSF1, ST3GAL2, STAT2, STK25, STX17, SYT2, SZRD1, TAF6, TARBP2, TBC1D22B, TBX5, TCL6, TEX28, TFAM, TFDP3, TGIF2, TM2D3, TMEM109, TMEM151B, TMPO, TPGS2, TRAV8-3,
TRIP10, TRIP11, TRPC1, TUBA3C, TUBB6, TUT7, UBE4B, UPK1A, VAMP4, VPS51, VPS54, WASHC5, WDR59, WDR62, WNT10B, YIPF4, YJU2, YY2, ZC4H2, ZKSCAN1, ZNF132, ZNF143, ZNF273, ZNHIT1, ZWILCH

Gene set: KCNK2 knockdown 96h MCF7
